Organism: Homo sapiens
Source: Enrichr library SysMyo Muscle Gene Sets
Set type: genes differentially expressed in disease samples or models against controls
Resource: http://sys-myo.rhcloud.com/

Down-regulated or lower (7):
- RP11-309L24.4
- ST6GALNAC2 (ST6 N-acetylgalactosaminide alpha-2,6-sialyltransferase 2)
- RP11-147I3.1
- FAM43B (family with sequence similarity 43 member B)
- MIR570HG (MIR570 host gene)
- SFTA1P (surfactant associated 1, lncRNA)
- RP5-1092A3.4

Gene set: MGS604 Human old quad 1h ischaemia ischemic preconditioning v 1h ischaemia GSE21164
Study: GSE21164
